Organism: Homo sapiens
Source: Harmonizome dataset LINCS L1000 CMAP CRISPR Knockout Consensus Signatures
Set type: gene perturbation
Association: gene-gene associations by differential expression of gene A following perturbation of gene B
Measurement: gene expression by L1000 assay

Increased expression (249):
HERPUD1, ADIRF, TSPAN7, AQP3, FRZB, CXCL14, LSM5, SCGB1D2, SCUBE2, CDH1, TACSTD2, LUM, H2BC5, HS2ST1, RAI2, ARHGAP29, H1-2, GRB7, RCAN2, TSPAN12, SLC30A1, PCK1, BMP4, EGFL6, NEFH,
PLIN2, BGN, SCGB2A1, SCGB2A2, CLU, PDZRN3, PCP4, CCNG2, TM7SF2, RARRES2, STK10, SPON1, CRIP2, CPM, RALB, JCHAIN, CCN3, ALOX5, ASPN, SERPINA1, THY1, PPP3CA, ALDH7A1, CCL4, ST6GAL1,
DCLK1, PALMD, XPO7, ESR1, PLAAT3, IGF1, DPP4, TMEM176B, GPM6B, CPB1, DACH1, HSPA6, AQP1, GRIA2, TDO2, SERPINA6, ENPEP, PRDX2, ECM2, METRN, PBLD, PTGDS, COL14A1, DAAM2, EPCAM,
NPY1R, GARS1, MCOLN1, CFI, SNX10, COBLL1, PHLDA1, AMOTL2, ITSN1, MAN1A1, MXRA5, OSR2, OSBPL10, SNAP25, ID3, CXADR, CDC20, WLS, IGFBP5, MDK, SCPEP1, KCNAB1, ADGRF5, COL15A1, CCL2,
CYP1B1, ENPP4, REV1, PTPN3, AMH, AGTR1, SNAI2, RTN2, NR4A2, NR2F1, MERTK, PSAT1, DEFB1, IL10RA, FRMD4B, TCIM, LRRC17, NCALD, QPRT, MSX1, H2BC9, HBD, CTH, H2AC6, DNAJB4,
DDIT3, MAF, PLPPR1, WT1, SLC20A1, GULP1, SAMSN1, LAMA5, CHN2, AEBP1, PEG10, HSPB8, RTN1, ID2, XBP1, FBLN1, AHR, PLPP1, ASPA, SERPINH1, C2, JAG1, DKFZP586I1420, TOB1, TXN,
CRABP2, SERPINI1, ABCA8, TPSAB1, CADM1, COL5A2, SLC39A6, MUC16, PLAAT4, CDO1, SEPTIN10, NECTIN3, ALDH4A1, GADD45A, ITIH5, BCHE, LGALS3, BSCL2, INAVA, L1CAM, MMP11, SELENBP1, PERP, PFKFB3, ASS1,
RGS1, S100A4, GJA1, GGCT, WDR26, CTSV, HOXB2, CDC42EP3, SCNN1A, PIEZO2, PDZK1, DCN, SEL1L, MGP, ECM1, PPL, NID1, PPP1R16B, AHSP, TBC1D9, PLCB1, IFI6, SORBS1, NRCAM, TGIF1,
SEPHS2, LAMB1, CFB, CMAHP, OGDHL, CLEC3B, SFN, CCNA2, FAM110B, THBS1, GAD1, RND3, MPPED2, PSMD12, TPBG, ANKS1A, ABAT, VEGFA, CTSA, MIR22HG, CITED2, MICB, CCL13, HSPB1, CPA3,
C1orf115, CXCL11, TGFBR3, PLAT, DYSF, HOXB6, ALAS2, ANGPTL2, NELL2, SEMA3F, DNMT3B, BAG2, CHKB, ARG2, NCOA2, GATA2, SYNJ1, FKBP11, SLC3A2, PHLDA2, PLTP, CRISPLD2, ACKR3, SCAND1

Decreased expression (250):
TFF1 FABP7 SRC FIS1 OXA1L FOXG1 IKBKE MYBPC1 RXYLT1 AKR1B10 DLST CXCL5 TPM4 ADO RBM3 CEACAM5 TSPAN8 TNFAIP3 MUC5AC DUOX2 ASCL1 E2F2 IL7R COPS7A BAX
ADORA2B WDTC1 SOX11 RFC2 MMP9 LGALS13 TGFBI TAGLN2 ATP10B CXCL8 CHI3L1 PADI2 ABLIM1 KRT81 NRN1 TFF2 PLEK2 IL1R2 CTSZ SERPINA3 DPYSL3 FABP6 AUTS2 BCL2L14 NUDT11
MUC5B PLIN3 ZBTB38 OXTR SLC12A2 TCN1 CARMIL1 GABRP FBL TNFAIP8 PRMT1 HPGD ADGRE1 LMNB1 SPRR3 RASSF2 FMO2 PPBP TRAF3IP2 GSPT2 CCT4 SRPX2 FPGS CRK TIMM9
HMGCS1 PF4 GALNT7 RPS6KA1 ARMCX2 HAUS4 JPT2 TG PHB2 LTA4H PSG5 STXBP2 HNRNPA0 HOXC6 GTPBP8 RSL1D1 EPS8L3 PFDN5 AK4 POPDC3 SFRP1 BCL11A BEX3 SMARCD2 NKX3-1
UAP1 STK39 LBH AGR2 ARHGAP22 GAL SLC7A11 RELB GATA6 PXDN CLDN18 SLC5A6 S100A12 DHRS3 MMP12 FLOT2 BPIFA1 SERPINB3 LYN DYNC1LI2 XIC S100P GPC3 LY6D BMAL2
CA9 CCNG1 INSR BRCA1 SCG5 TSPO EIF3I SNRPB TPM2 NIP7 ALCAM INSL3 F5 SF3A2 AKAP8 FKBP10 PGC BNC2 TSPYL5 LGALS4 TAF15 IFRD2 SPINK4 EIF3K FHL1
NSA2 DNAJC7 SERPINB4 RETREG1 KDM5A CD1B LTB KLK12 ANXA10 HDAC1 KDM3A OGFRL1 IGBP1 PSG6 BCL11B GPX1 RTCB ATP11B MBL2 EEF1D SOD2 SHTN1 RPL36 PRKCQ DEPP1
CMPK1 ITGB3 LY96 CEACAM6 NR2E1 TGFBR2 TBC1D9B RPA2 SFTPA2 NLRP2 ERGIC3 ANXA3 MBOAT2 SRSF5 HMMR AMPD3 RPS9 EIF3M APH1A STX10 NHP2 PLEKHJ1 PSMB8 ANG HNRNPUL1
USP14 HIGD2A ATP6V1D RAB32 MRPL23 DYRK4 SHFL ACOX2 CTSE FAM216A DRG1 KCNMB1 HSPB7 MYLK GPA33 RPL35 TMED9 FUT2 TXNL4B RAB11FIP1 ROPN1B KLHDC8A TRIM16 PI3 PAPPA
KCNJ2 ESD NFATC1 FAM171A1 FAM114A1 CTSS GPRC5A TRAPPC3 CPS1 CLTB TMED3 SCGB1A1 APEX1 CCKBR USP13 CHIT1 TGM2 FXR1 ETS1 MBOAT7 MCUB SRD5A1 FGA EPRS1 WDR70

Gene list: CST7
cystatin F (leukocystatin). The cystatin superfamily encompasses proteins that contain multiple cystatin-like sequences. Some of the members are active cysteine protease inhibitors, while others have lost or perhaps never acquired this inhibitory activity. There are three inhibitory families in the superfamily, including the type 1 cystatins (stefins), type 2 cystatins and the kininogens. The type 2 cystatin proteins are a class of cysteine proteinase inhibitors found in a variety of human fluids and secretions. This gene encodes a glycosylated cysteine protease inhibitor with a putative role in immune regulation through inhibition of a unique target in the hematopoietic system. Expression of the protein has been observed in various human cancer cell lines established from malignant tumors. [provided by RefSeq, Jul 2008] (NCBI Entrez Gene Database, 8530)
Link: https://ncbi.nlm.nih.gov/gene/8530
